Gene list: CRCGN016_MCF10A.WT.HP_24H:M10
Species: Homo sapiens
Database: Harmonizome dataset Carcinogenome Chemical Perturbation Carcinogenicity Signatures
Description: dibromomannitol 99.8 um perturbation at 24 h in MCF10A.WT.HP (Carcinogenome)
Set type: small molecule perturbation
Association: gene-small molecule perturbation associations by differential expression of gene following small molecule perturbation
Measurement: gene expression by L1000 assay

Increased expression (12):
ZW10, SPAG4, PPARG, COMP, KIF5C, IGHMBP2, MMP1, NCK1, DDX10, CNRIP1, TBPL1, PCID2

Decreased expression (16):
FOS, PPP2R5E, HMG20B, ISOC1, ITGAE, DSG2, CDK4, EPN2, CORO1A, CDPF1, PFN1, PTK2, P2RX5, MSN, MFSD12, TLE5
